Gene set: AIMP2
Species: Homo sapiens
Database: Harmonizome dataset CM4AI KOLF21J CRISPRi Gene Perturbation Atlas
Description: aminoacyl tRNA synthetase complex-interacting multifunctional protein 2. The JTV1 gene is located on chromosome 7p22 flanked by two genes, HRI and PMS2. JTV1 and HRI overlap slightly and are arranged in a tail-to-tail fashion. JTV1 and PMS2 are separated by approximately 200 base pairs and are arranged head-to-head. JTV1 is transcribed in the opposite direction compared to HRI and PMS2. The function of the JTV1 gene product is unknown. [provided by RefSeq, Jul 2008] (NCBI Entrez Gene Database, 7965)
Set type: gene perturbation
Association: gene-gene perturbation associations by differential expression of gene A following perturbation of gene B
Measurement: gene expression by RNA-seq

Increased expression (235):
MYBPHL, SLC35G6, ELMO3, HES7, DDN, TBX15, CRISP1, C8orf48, DUSP10, OR2AG1, UCP3, RAX, PGAM2, PDE6A, NYAP2, LRRD1, PROKR1, SCG2, NIPSNAP3B, CTRC, SCN2B, CELF6, CD1D, SLC22A13, SLC16A6,
MSC, KCNE2, DLX4, CX3CR1, GMNC, COPZ2, LRRIQ4, LBX2, OXT, B3GNT6, BHMT2, SMIM5, MOGAT3, ASB12, ZNF713, MFAP4, KCNRG, CXCL2, ADAMTSL5, ABCG4, GUCY2F, GNAT3, SPNS2, CORO6, LILRA4,
DNAAF19, CYP2C8, TMPRSS7, WDR64, FOXC1, PCP4L1, LEKR1, HNF1B, LRRC73, PLEK2, PABPC1L2A, UNC93A, GBP6, STRIT1, CIMAP1D, SMIM31, JAML, KASH5, CALHM5, LORICRIN, MYL11, PLAAT4, GIPC3, PLB1, NR0B1,
GLIPR1L2, C4orf17, TNFSF13B, PRB3, POMC, COX7A1, TMEM229A, LOC390937, P2RY8, OVGP1, ABCC3, IL31RA, LYSMD2, TMEM179, PRR4, SLC9A2, RUNX3, PDE1B, LEF1, AWAT2, C1orf162, ZIC4, CKM, CFAP70, ADH6,
PTCRA, GAB3, SHOX2, NOG, MAMDC4, QNG1, KRT222, NOX1, TIGD6, F11, C2orf66, DNAJB13, CTF1, ENDOU, LAMP3, GH2, ARMCX6, POTEF, SUN3, LPAR5, PTGDR, BATF2, STAB1, ALAS2, KLF2,
PLET1, SCNN1B, FERMT3, TMEM31, ORM2, C1orf105, ERVV-2, GPR150, IL27, LMX1B, WNT2, GLRB, RBM20, KLK6, F2RL2, SNX31, TBXA2R, C2CD4B, ISLR, LYPD1, CDK20, LRRK2, FBXO47, TEX14, PSORS1C2,
TSKS, DUOXA1, NR4A2, PADI1, PPP1R3C, SHISA3, DNAH2, IL17D, SGCA, BTBD19, GPR78, TMEM184A, CD22, WNK4, ZNF804B, STAP1, LPO, BMP3, ASGR2, MSLN, EIF3CL, HMX3, HMX1, CHRNB4, CHRNB3,
SPACA4, A1CF, ABCA6, HIC1, PSG11, CDC37L1, CNOT3, CR1, MX1, SBSPON, LYG1, GPD1L, SCML1, CSDE1, C22orf23, CLBA1, SHISAL2B, SKP1, OTX1, FBH1, FSCN1, SESTD1, ZNF680, CSMD3, CHRNA3,
NMBR, OR2A42, TACR1, DEPDC4, AKAP10, KIF14, CYP4V2, POLR3K, LMAN2, THG1L, HERC6, LAPTM4A, ENKUR, RAB32, FAM3C, NHERF1, PAPPA2, TNIP1, POC1B-DUSP6, NIPSNAP1, PPP2CB, STX2, TMEM258, FERMT1, MRPL52,
SNF8, UBE2I, ZC3H18, ETNPPL, CHGB, TSACC, P4HA1, MINDY4B, RPP38, SELENOM

Decreased expression (112):
- C17orf114 (chromosome 17 open reading frame 114)
- CCDC181 (coiled-coil domain containing 181)
- ATXN7L2 (ataxin 7 like 2)
- KCNJ4 (potassium inwardly rectifying channel subfamily J member 4)
- SFXN3 (sideroflexin 3)
- C11orf96 (chromosome 11 open reading frame 96)
- WSB1 (WD repeat and SOCS box containing 1)
- TTLL9 (tubulin tyrosine ligase like 9)
- ERLIN2 (ER lipid raft associated 2)
- ZNF343 (zinc finger protein 343)
- LGR5 (leucine rich repeat containing G protein-coupled receptor 5)
- CAMK1G (calcium/calmodulin dependent protein kinase IG)
- CLPSL2 (colipase like 2)
- CACUL1 (CDK2 associated cullin domain 1)
- MAGEA4 (MAGE family member A4)
- IRX3 (iroquois homeobox 3)
- NLRP7 (NLR family pyrin domain containing 7)
- PCDHB9 (protocadherin beta 9)
- GRIN3A (glutamate ionotropic receptor NMDA type subunit 3A)
- DPH1 (diphthamide biosynthesis 1)
- OVOL1 (ovo like transcriptional repressor 1)
- PP2D1 (protein phosphatase 2C like domain containing 1)
- GPRC6A (G protein-coupled receptor class C group 6 member A)
- SLC2A9 (solute carrier family 2 member 9)
- GPR34 (G protein-coupled receptor 34)
- ALOX12B (arachidonate 12-lipoxygenase, 12R type)
- PANK4 (pantothenate kinase 4 (inactive))
- SLC12A5 (solute carrier family 12 member 5)
- MST1R (macrophage stimulating 1 receptor)
- FAM186B (family with sequence similarity 186 member B)
- ZNF433 (zinc finger protein 433)
- ISG15 (ISG15 ubiquitin like modifier)
- STYK1 (STY kinase 1)
- PRLR (prolactin receptor)
- CATSPERT (catsper channel auxiliary subunit tau)
- TRAIP (TRAF interacting protein)
- TERF1 (telomeric repeat binding factor 1)
- SCART1 (scavenger receptor family member expressed on T cells 1)
- CORO1A (coronin 1A)
- AGAP1 (ArfGAP with GTPase domain, ankyrin repeat and PH domain 1)
- SLC3A1 (solute carrier family 3 member 1)
- MORN3 (MORN repeat containing 3)
- PRKAR1B (protein kinase cAMP-dependent type I regulatory subunit beta)
- KLRG2 (killer cell lectin like receptor G2)
- COL1A1 (collagen type I alpha 1 chain)
- NDUFB10 (NADH:ubiquinone oxidoreductase subunit B10)
- APCDD1L (APC down-regulated 1 like)
- ARHGEF33 (Rho guanine nucleotide exchange factor 33)
- ZBTB41 (zinc finger and BTB domain containing 41)
- FBXL14 (F-box and leucine rich repeat protein 14)
- ZNF502 (zinc finger protein 502)
- PLCL2 (phospholipase C like 2)
- GXYLT2 (glucoside xylosyltransferase 2)
- ZNF778 (zinc finger protein 778)
- TRMU (tRNA mitochondrial 2-thiouridylase)
- SUGT1 (SGT1 assembly cochaperone of MIS12 kinetochore complex)
- SNTA1 (syntrophin alpha 1)
- CCBE1 (collagen and calcium binding EGF domains 1)
- EIF2AK3 (eukaryotic translation initiation factor 2 alpha kinase 3)
- SLC16A1 (solute carrier family 16 member 1)
- CCND2 (cyclin D2)
- BDP1 (BDP1 general transcription factor IIIB subunit)
- TANC2 (tetratricopeptide repeat, ankyrin repeat and coiled-coil containing 2)
- SLC7A8 (solute carrier family 7 member 8)
- PORCN (porcupine O-acyltransferase)
- USHBP1 (USH1 protein network component harmonin binding protein 1)
- LXN (latexin)
- POLA2 (DNA polymerase alpha 2, accessory subunit)
- LRTM1 (leucine rich repeat transmembrane protein 1)
- CCDC160 (coiled-coil domain containing 160)
- ZNF688 (zinc finger protein 688)
- KMT2A (lysine methyltransferase 2A)
- CDH6 (cadherin 6)
- USP2 (ubiquitin specific peptidase 2)
- ACSS1 (acyl-CoA synthetase short chain family member 1)
- KCNQ4 (potassium voltage-gated channel subfamily Q member 4)
- BTAF1 (B-TFIID TATA-box binding protein associated factor 1)
- NBN (nibrin)
- PELP1 (proline, glutamate and leucine rich protein 1)
- PYY (peptide YY)
- SARM1 (sterile alpha and TIR motif containing 1)
- DHRS3 (dehydrogenase/reductase 3)
- PRRG4 (proline rich and Gla domain 4)
- CLSTN1 (calsyntenin 1)
- PCYOX1 (prenylcysteine oxidase 1)
- APPL2 (adaptor protein, phosphotyrosine interacting with PH domain and leucine zipper 2)
- PTPRR (protein tyrosine phosphatase receptor type R)
- TMEM168 (transmembrane protein 168)
- ADCYAP1R1 (ADCYAP receptor type I)
- COPZ1 (coat protein complex I subunit zeta 1)
- SMAGP (small cell adhesion glycoprotein)
- KCNC1 (potassium voltage-gated channel subfamily C member 1)
- HUWE1 (HECT, UBA and WWE domain containing E3 ubiquitin protein ligase 1)
- TMEM237 (transmembrane protein 237)
- ZNF84 (zinc finger protein 84)
- ST3GAL6 (ST3 beta-galactoside alpha-2,3-sialyltransferase 6)
- NADK (NAD kinase)
- LHFPL5 (LHFPL tetraspan subfamily member 5)
- SLC7A6 (solute carrier family 7 member 6)
- SLC25A19 (solute carrier family 25 member 19)
- ABCA1 (ATP binding cassette subfamily A member 1)
- BCL9 (BCL9 transcription coactivator)
- RABGEF1 (RAB guanine nucleotide exchange factor 1)
- ZNF709 (zinc finger protein 709)
- TADA3 (transcriptional adaptor 3)
- FAM149B1 (family with sequence similarity 149 member B1)
- ZNF841 (zinc finger protein 841)
- LYSMD1 (LysM domain containing 1)
- KBTBD11 (kelch repeat and BTB domain containing 11)
- NUP62CL (nucleoporin 62 C-terminal like)
- TRIM72 (tripartite motif containing 72)
- PAH (phenylalanine hydroxylase)
